# A549 JNJ-7706621 10NM 72H

Organism: Homo sapiens
Source: Enrichr library Sciplex Drug Perturbation Signatures 2025
Set type: genes differentially expressed after treatment with a drug or compound
Resource: https://jaspar.elixir.no/

Up-regulated or higher (499):
AARS1, ABCC1, ABCC2, ABCC3, ABCC4, ABHD17C, ABHD3, ACIN1, ADAMTS10, ADIPOR2, AFDN, AFF1, AFF4, AGFG1, AHCYL2, AK3, AKAP10, AKR1B1, AKR1C1, ALDH2, ANK3, ANKLE2, ANKRD11, ANKRD27, ANKRD44,
ANKS1B, APBB2, APP, ARF4, ARHGAP18, ARHGAP9, ARIH1, ARL3, ASAH1, ATE1, ATF4, ATOSA, ATP1B1, ATXN10, AVPI1, B4GALT1, BAZ2B, BCAS1, BCAS3, BCL2L1, BHLHE40, BICDL1, BIRC6, BLTP3A, BMPR1A,
BMPR1B, BRWD3, BTBD9, CACNA1D, CACNG8, CADM2, CAMKMT, CANX, CAPN2, CARMIL1, CARS1, CCDC14, CCDC91, CCNY, CD151, CD55, CDC42BPA, CDC42EP4, CDC42SE2, CDK13, CDK19, CDR2, CEBPZOS, CEP350, CHGB,
CLASRP, CLIP2, CLIP4, CLU, CMTM8, CNNM1, CNOT10, CNTN1, CNTNAP3, CNTNAP3B, COA1, COL18A1, COMT, CPEB4, CPLANE1, CPNE4, CREBBP, CSNK1A1, CUEDC1, CUX1, CYBRD1, CYP24A1, CYRIB, CYSTM1, DAPK1,
DDB2, DDX46, DGKH, DNAAF9, DNAH14, DOCK1, DOCK4, DRAM1, DSCAM, DUSP5, DYNC1LI1, DYNC1LI2, DYNC2I1, E2F6, EAPP, EBF1, EGFR, EGR1, EHBP1, EHD1, EIF2S3, EIF4A1, EIF4G3, ELF3, ELOF1,
ENOSF1, ENTPD4, EPB41L4A, EPHA2, EPHX1, EPRS1, ERGIC1, ERRFI1, ETF1, ETFA, ETFB, ETV3, EVI5, EXOC2, EXOC6B, EXTL3, EZR, FAM13B, FAM168A, FAM177A1, FBXL20, FBXO11, FBXO17, FBXO22, FBXO38,
FBXW7, FCGBP, FERMT2, FGL1, FHIT, FMN1, FMNL2, FNBP4, FNDC3B, FOCAD, FOSB, FOSL1, FOXN2, FRMD3, GABARAPL1, GAREM1, GDF15, GFPT1, GLS2, GNE, GOLGA4, GPATCH2L, GPBP1, GPCPD1, GPRC5A,
GRAMD1B, GTF2H3, HDAC9, HEATR5A, HECTD1, HECTD4, HECW1, HELZ, HERC4, HIF1A, HIP1, HIPK2, HOMER2, HSD17B14, IARS1, IGF2BP2, IGSF11, IL1R1, INTS6, INVS, IQGAP2, IRAK2, IRS2, ITGAV, ITGB5,
JUP, KANK1, KANSL1, KCNT2, KIAA0319, KIAA0753, KIAA1958, KIF1B, KMT5B, KTN1, KYAT1, LANCL1, LDLR, LDLRAD4, LGSN, LHFPL2, LIMS1, LIPH, LITAF, LMAN2, LNX1, LPP, LRIF1, LRMDA, LRP10,
LRRC36, LSM8, LTBR, LUC7L3, LURAP1L, MACF1, MAFF, MAGI2, MAP2K4, MAP3K14, MAP3K2, MAPK8, MAPKAP1, MAPRE2, MARCHF7, MBTD1, MCPH1, MDM2, MECR, MED13, METTL16, MFSD6, MGLL, MISP, MKLN1,
MMD, MORF4L1, MPPE1, MROH1, MTA3, MTHFD1L, MTHFR, MUC5B, MYH9, MYL12A, MYO1D, MYO9A, N4BP2L2, NAPEPLD, NBEA, NBEAL1, NDUFAB1, NEDD4, NEDD9, NF1, NFATC2IP, NFE2L2, NGLY1, NHLRC2, NIN,
NINL, NIPA1, NIPAL3, NIPBL, NIPSNAP2, NOL10, NOSTRIN, NPAS2, NPLOC4, NQO1, NR4A1, NR6A1, NRDC, NRG1, NRIP1, NSFL1C, NTN4, NUAK2, OGA, OSBPL1A, OSBPL8, OSMR, PACS1, PAPPA, PAQR5,
PATJ, PCDHB16, PDE7B, PDE8A, PDSS2, PDZD8, PER2, PERP, PHC3, PHYKPL, PIGU, PKD1L2, PLA2G4A, PLCXD3, PLD3, PLEKHH2, PLPP1, PLS3, POC1B, POLK, PON2, PPARG, PPP1R13B, PPP1R9A, PREPL,
PRKD1, PRKD2, PRKN, PRMT3, PSME4, PTBP2, PTGR1, PTPN12, PTPN4, PTPRJ, PTPRK, PTPRM, PUM1, RAB11FIP1, RAB7A, RABGAP1, RAP1GAP2, RAPGEF2, RAPH1, RBFOX3, RBM39, RBM47, RBMS1, RC3H2, RCN1,
RERE, REV3L, RFX7, RGS17, RHEB, RHOA, RHPN2, RICTOR, RIN2, RIOK3, RNASE1, RNASEH1, RNF111, RNF19A, RORA, RPH3AL, RPRD2, RPS27, RPS7, RTN3, RTN4, RUFY2, SCD, SEC24B, SEC31A,
SEL1L3, SEMA3C, SERPINE1, SETBP1, SETDB1, SFTPA2, SFXN5, SGMS1, SHTN1, SIRT2, SKIC3, SKIL, SLA2, SLC16A5, SLC17A5, SLC20A1, SLC25A17, SLC25A2, SLC2A13, SLC2A3, SLC35B4, SLC35F3, SLC38A1, SLC38A2, SLC7A1,
SLC7A5, SLC7A6, SMC6, SMG5, SMIM14, SMOC1, SNRNP70, SNX27, SPATA6L, SPG21, SPPL2A, SQLE, SQSTM1, SREBF1, SREBF2, SRRM2, STK39, STK4, SUPT5H, SYAP1, SYNJ2, SYT1, SYTL2, TACC1, TACC2,
TANC1, TBC1D5, TBC1D8, TCP11L2, TES, TESC, TFG, TFPI, THSD7A, TIPARP, TLK1, TM4SF18, TM4SF20, TMEM135, TMEM260, TMEM87B, TMEM94, TNFRSF10A, TNFSF15, TOM1L2, TOP6BL, TPD52, TPD52L1, TPM1, TPM3,
TPM4, TRA2A, TRIO, TRIP4, TRPC4AP, TSG101, TSPAN3, TTC1, TTC28, TXNRD1, UACA, UBE3A, UBR1, UBR3, UGDH, UGGT2, UIMC1, UNC13A, USP36, USP9X, VASP, VMP1, VPS13A, VPS13C, VPS54,
VSIG10, WAC, WDFY3, WDR45B, WDR59, WNK1, WWC3, WWOX, WWP2, XIAP, XRN1, YAP1, ZBTB1, ZKSCAN1, ZNF217, ZNF280D, ZNF518A, ZNF638, ZNF704, ZNF782, ZNF800, ZRANB2, ZSWIM5, ZSWIM7

Down-regulated or lower (498):
CENPF, PRKDC, PPP2R2A, AKR1B10, TOMM20, EXT1, MGAT5B, TOMM70, GMPS, TRAPPC9, DNAJC2, RNF216, FAM20B, PDIA3, EPS8, SEPTIN9, RPL7A, ENO1, SEMA3A, MPHOSPH9, THSD4, HNRNPH1, RPS6KB1, ACBD3, PROC,
ELP4, CELF1, AHNAK2, GPS2, VPS72, SON, DYNC1H1, CDC27, UTP20, LOC112694756, DPY30, TOP2A, GLG1, POLE, ANKH, ERCC6L2, FAM107B, KIF20B, LDHA, FBXL7, RPSA, ZNF566, SRGAP1, FBL, MIS18BP1,
NCOR1, RPS6, GPHN, MELK, ARHGEF12, MUC5AC, ARHGAP17, TPM2, EIF3A, SRBD1, CAPNS1, MVP, NPM1, PCGF5, DCBLD2, CKAP5, CPNE1, IGFBP4, ACACA, PDE1C, RPLP2, ZNF148, MTCL2, MGST1, ROCK2,
GSR, NTRK3, NUMB, TIMELESS, AK4, SLC22A3, LAMB1, SHANK2, PRC1, HSP90AA1, POLR1A, SLTM, ASH1L, PDE4D, BRD10, CENPP, PLEC, LPGAT1, ADAM10, KPNB1, MYRF, MYO10, RNF43, RPS13, RPL37,
RAD9A, LBR, ATP5MC2, API5, GLIS3, C2CD3, TMBIM6, MCM8, PHF14, TMEM248, EIF3H, HOOK3, EIF4G2, ACTG1, CBFB, FCHSD2, SPTAN1, TGM2, RBMX, MGST3, NCOA3, AKR1C2, MKI67, ATP5MC1, RPL13A,
RAD23B, TKT, BCL9L, KIF14, BAZ1B, TFCP2, LIMCH1, FTL, CDC16, FANCA, PPP3CA, CDKAL1, SLC12A2, WTAP, POLR2B, ATP2B1, OAZ1, SPATS2, MEIS3, DENND5B, ERC2, GAPDH, S100A6, DUSP16, UBP1,
EML4, SMG1, HNRNPD, WWC1, ANXA1, HSP90B1, MTCL1, CPLX2, SBF2, PDE6D, COX8A, AKAP9, PDE10A, C1QBP, CLPTM1, CEP128, SERPINA2, SMPD4, NT5C3A, PDIA6, LAPTM4A, STIM1, PTGES2, ATP5F1B, HNRNPU,
MSI2, NAP1L1, MARCKS, PIGL, SF3B1, LGR4, YBX3, SSR3, FTO, SH3D19, ECHDC1, TALDO1, CLTC, ANAPC7, MYO1B, NRP1, TAC4, RPLP0, NUSAP1, RSPO3, DSPP, PITPNA, MLEC, TULP4, PCCA,
IMMP2L, MDH2, MPRIP, COX7C, P4HB, RPS17, SETD2, SPRED2, SMAD2, IQGAP1, ARHGAP11B, PALLD, MSRB3, TM4SF4, FANCI, YWHAQ, RPL11, SH3RF1, DCAF7, PARD3, FLNA, NCAPG2, KIF5B, PAWR, MARK3,
EIF3I, NCOA6, LARGE1, TNPO3, USP15, PKP4, PCM1, AKR1C3, PLS1, MED13L, PBX1, ZFR, RPS2, STIP1, CTDSPL2, SH2D4A, FGA, RPL8, SSU72, SNRPB, TPR, RAD51B, TCERG1, PHIP, ALDH3A1,
TCF12, VKORC1L1, DOCK5, ATG7, DLGAP5, ITCH, DSG2, SMC4, DNMT1, GABRB3, ANXA13, NSMCE2, KIF18B, CCT5, BASP1, FNDC3A, AGAP1, AEBP2, CMIP, AKAP12, KRT8, RPL9, SBNO1, RRBP1, NABP2,
ID1, PIAS2, PARK7, EGLN1, FBXW4, GNAQ, SSR2, KIF4A, OPHN1, MAP3K20, SIPA1L3, PCDH9, RPL3, PLXNB2, FN1, NEO1, CA12, KDELR1, LPAR1, NR2C1, RPL19, DYM, HIPK3, ARID1B, PHACTR2,
ITGB1, SPTBN1, TBC1D22A, YWHAB, DENND1A, MTUS1, BSG, HNRNPA2B1, GMDS, ATP13A3, CHD9, PECR, RHOBTB1, IGFBP3, ZMYND8, MCU, PDE3A, DIAPH3, REPS1, RPS12, TLK2, MYLK, CERS6, NUP153, TMPO,
KRT7, DPP8, RBM6, SF3B3, GATAD2B, SIN3A, BRI3BP, EIF2S1, CD63, ACTR3, CLSPN, PLD5, SLC2A1, CLASP2, SPATS2L, CAPN15, RPS19, FAT1, PRDX1, RPS24, RABEP1, SEC63, BICRAL, PFKP, BUB1,
TBL1XR1, EFNA5, CENPE, ATAD2, RPL37A, DOCK10, S100A11, SNRNP200, RBL1, TMF1, WDR72, PHF20, RSBN1L, KDM3B, CRTAC1, ZBTB20, UBC, RPS3, PAICS, POLG2, EPC2, TMX2, ARHGAP26, CNOT6, MRPL13,
EPC1, LIN54, ESYT1, ATP5MC3, CD44, SRRM1, CABIN1, ATAD2B, LAMA5, MPZ, IL6ST, ZRANB3, MUSK, CHST11, EIF5B, TUBB, DIAPH2, RPL6, RPL29, DHDDS, JMJD1C, POLR1F, VIM, CRIM1, UBE2R2,
MTMR12, SETD5, ATRN, FAM222B, KPNA6, PRRC2C, PSMF1, RPL10A, MYO1E, UBL4A, ZFHX3, GTF2IRD1, POLR2L, DIDO1, PTPRG, PDE1A, RPLP1, MORC4, WDR62, ROBO1, TENM3, PHPT1, ARPP19, KRT81, ARFGEF1,
HSPA8, GRAMD1A, SSBP2, KPNA4, ILF3, SND1, ALDH1A1, SCAF11, ZNF146, RUFY1, NEB, GNPDA1, ZNF652, UBE2G1, AGR2, NCOR2, PRPF40A, TPX2, BRIP1, GPATCH2, MED27, ENAH, GTSE1, SIL1, CTBP2,
TPI1, SNX14, KYNU, MICAL3, ROCK1, ATP2A2, HDLBP, PRKCSH, AP3B1, UBAP2, PPARD, CALR, DMXL1, ASCC3, CHD4, RPL28, ABI2, KIF11, STX8, HRNR, RPS8, PDE7A, NUCKS1, PDE4B, NMRAL1,
EIF2A, CLDN2, RPS21, PKM, BRCA1, PA2G4, AP2B1, TMSB10, PDLIM5, BBX, CCND1, PFN1, PPIB, ASPM, RARS1, GGT1, RREB1, G3BP1, VCAN, KRT18, HP1BP3, TUBA1B, TCF7L2
